# CPD

Organism: Homo sapiens
Source: Harmonizome dataset CM4AI KOLF21J CRISPRi Gene Perturbation Atlas
Set type: gene perturbation
Association: gene-gene perturbation associations by differential expression of gene A following perturbation of gene B
Measurement: gene expression by RNA-seq

carboxypeptidase D. The metallocarboxypeptidase family of enzymes is divided into 2 subfamilies based on sequence similarities. The pancreatic carboxypeptidase-like and the regulatory B-type carboxypeptidase subfamilies. Carboxypeptidase D has been identified as a regulatory B-type carboxypeptidase. CPD is a homolog of duck gp180, a hepatitis B virus-binding protein. Transcript variants utilizing alternative polyadenylation signals exist for this gene. [provided by RefSeq, Jul 2008] (NCBI Entrez Gene Database, 1362)

Increased expression (251):
GPR162, RSPO3, MUSK, FAM86B2, GYPB, GPR26, LYNX1, TRIM77, ANKRD34A, TNFAIP6, GCKR, MSC, ARHGAP36, DAPP1, ROBO4, RSPH6A, NANOS2, FOXA1, TNNT3, CRISP1, SH2D7, SH2D6, NME5, TMEM191B, THRSP,
ADAMTSL5, ITIH2, HES2, DDX53, HRG, SPDEF, RHOJ, ABRA, PITX3, ICAM2, LOXL4, CSNK2A3, AIPL1, ETV7, PTGER2, MDM2, TTLL2, KIF2B, SPDYE11, PTK6, BMP3, LGALS4, DSG3, SP5, NLRP8,
TREM2, COXFA4L2, CCER1, DUSP9, ELOVL3, C20orf202, TRIM31, TSPAN8, LY6H, WNT9B, GPR85, MS4A13, H1-6, MYOCOS, CPHXL2, SPMAP1, SPMAP2L, CIROZ, PRRT1B, SERTM2, CIBAR2, ERFE, CABCOCO1, ANKRD40CL, GPRASP3,
ARMS2, KLRF2, PCDHA2, ACTL10, OR2A1, GJA3, XPNPEP2, TMPRSS11A, ENPP6, COL20A1, CD274, NOTO, LOC124906892, ARL5C, C1orf87, SH3TC2, GHRHR, TLR6, DMBX1, GOLGA7B, LRIT3, OR2AT4, CALCA, VSX2, CLDN5,
SLC5A7, SCGB1A1, AQP7, TADA2B, TMPPE, PTGIR, GLOD5, TCAP, WDR44, INHA, WFDC6, THTPA, GRK1, FATE1, PLA2G2C, P2RX7, TP53AIP1, KCNK3, CDH22, SLA2, GAGE10, SH2D1B, CERS3, WFDC8, SLC52A1,
IL19, SYNGR4, CER1, EGR2, KLK6, ASTL, IL9R, ITGB7, EPHA3, MUC17, IP6K3, APBB1IP, LAIR1, TPSB2, SLC47A2, BCL2L15, AKNAD1, KCNF1, INSM1, MRAP, PEBP4, ARL13A, OR51I2, REG1A, GJC2,
TMPRSS15, PTPN7, IFNK, CD8B, ZBED6, ZNF835, SLCO1C1, SRD5A2, SHISA3, ITGAD, MSANTD1, ART1, OR10G3, SLX1B, P2RX1, SLC36A2, TRPM1, AQP1, ETV3L, TBC1D26, FITM1, POTEJ, OR13A1, IL12B, CARD9,
DKK1, ANGPTL6, ECM1, PATE1, CLCA4, STARD5, GRIN1, GNRH1, FLNC, ZFP3, NBPF8, RBM4, KHDRBS2, C1QL1, SULT1C4, C1orf167, PPM1E, HDGF, TPO, GTF2B, GINS2, ZMYM5, TMEM167A, CRYL1, PPP2R5B,
TWIST1, ASCL5, CTXND1, EPN3, PCDH20, IRAG1, MASTL, TMC1, APOBEC3G, SPACA9, HPX, AIFM3, CSPG4, C9orf153, MGAT4B, CASKIN1, CACNB3, ADRA1B, TNRC6C, ZNF443, KCNMB3, RAMP1, A2ML1, GLDN, GJA9,
PODNL1, TSN, MYCBPAP, XRCC3, TMSB15A, HYPK, LRRTM3, ENPP1, SPSB3, REXO4, NPHP1, ARFRP1, ZNG1B, ANKRD13D, GJB7, B4GALT6, SRA1, PTPRM, PHLDA3, TYW2, ZW10, ATP10D, CARM1, GOLT1B, BMERB1,
PABPN1

Decreased expression (95):
- LOC124902436 (talanin)
- POTEI (POTE ankyrin domain family member I)
- CERCAM (cerebral endothelial cell adhesion molecule)
- ASMT (acetylserotonin O-methyltransferase)
- ETV2 (ETS variant transcription factor 2)
- CLCN2 (chloride voltage-gated channel 2)
- TAS2R19 (taste 2 receptor member 19)
- SLC37A2 (solute carrier family 37 member 2)
- B3GNT4 (UDP-GlcNAc:betaGal beta-1,3-N-acetylglucosaminyltransferase 4)
- RGPD1 (RANBP2 like and GRIP domain containing 1)
- LRRC10B (leucine rich repeat containing 10B)
- C2orf80 (chromosome 2 open reading frame 80)
- NAGS (N-acetylglutamate synthase)
- LBP (lipopolysaccharide binding protein)
- HSD3B7 (hydroxy-delta-5-steroid dehydrogenase, 3 beta- and steroid delta-isomerase 7)
- GFRA3 (GDNF family receptor alpha 3)
- TM6SF1 (transmembrane 6 superfamily member 1)
- KLB (klotho beta)
- CMTM2 (CKLF like MARVEL transmembrane domain containing 2)
- LIF (LIF interleukin 6 family cytokine)
- CITED1 (Cbp/p300 interacting transactivator with ED-rich tail 1)
- ADAM8 (ADAM metallopeptidase domain 8)
- CDH15 (cadherin 15)
- DPH1 (diphthamide biosynthesis 1)
- TDRD10 (tudor domain containing 10)
- NR1D1 (nuclear receptor subfamily 1 group D member 1)
- DIABLO (diablo IAP-binding mitochondrial protein)
- ATP5MJ (ATP synthase membrane subunit j)
- SLC2A4 (solute carrier family 2 member 4)
- NAALAD2 (N-acetylated alpha-linked acidic dipeptidase 2)
- CPD (carboxypeptidase D)
- RPL11 (ribosomal protein L11)
- NKIRAS1 (NFKB inhibitor interacting Ras like 1)
- ALKAL2 (ALK and LTK ligand 2)
- SAMD14 (sterile alpha motif domain containing 14)
- SCAND3 (SCAN domain containing 3)
- PC (pyruvate carboxylase)
- METTL18 (methyltransferase 18, RPL3 N3(tau)-histidine)
- RPL12 (ribosomal protein L12)
- PAQR6 (progestin and adipoQ receptor family member 6)
- ZNF274 (zinc finger protein 274)
- MYL12B (myosin light chain 12B)
- COL16A1 (collagen type XVI alpha 1 chain)
- MEI1 (meiotic double-stranded break formation protein 1)
- CD79B (CD79b molecule)
- PLSCR3 (phospholipid scramblase 3)
- SGCZ (sarcoglycan zeta)
- HELB (DNA helicase B)
- SFXN5 (sideroflexin 5)
- LMAN2L (lectin, mannose binding 2 like)
- OAZ2 (ornithine decarboxylase antizyme 2)
- PCMTD1 (protein-L-isoaspartate (D-aspartate) O-methyltransferase domain containing 1)
- DGKG (diacylglycerol kinase gamma)
- TCL1B (TCL1 family AKT coactivator B)
- CNDP2 (carnosine dipeptidase 2)
- HMMR (hyaluronan mediated motility receptor)
- GBGT1 (globoside alpha-1,3-N-acetylgalactosaminyltransferase 1 (FORS blood group))
- DXO (decapping exoribonuclease)
- FRZB (frizzled related protein)
- NUDT4B (nudix hydrolase 4B)
- PABPC4L (poly(A) binding protein cytoplasmic 4 like)
- MELTF (melanotransferrin)
- ZCRB1 (zinc finger CCHC-type and RNA binding motif containing 1)
- ATAT1 (alpha tubulin acetyltransferase 1)
- REP15 (RAB15 effector protein)
- ABHD8 (abhydrolase domain containing 8)
- ZNF540 (zinc finger protein 540)
- SEMA3B (semaphorin 3B)
- TMEM97 (transmembrane protein 97)
- MED1 (mediator complex subunit 1)
- LTB4R (leukotriene B4 receptor)
- MEIOB (meiosis specific with OB-fold)
- SAXO4 (stabilizer of axonemal microtubules 4)
- SQLE (squalene epoxidase)
- FAU (FAU ubiquitin like and ribosomal protein S30 fusion)
- PDZD2 (PDZ domain containing 2)
- BRD7 (bromodomain containing 7)
- BMPR1A (bone morphogenetic protein receptor type 1A)
- LDAH (lipid droplet associated hydrolase)
- CRYBG3 (crystallin beta-gamma domain containing 3)
- IQSEC3 (IQ motif and Sec7 domain ArfGEF 3)
- PRPF40A (pre-mRNA processing factor 40A)
- TRMT2A (tRNA methyltransferase 2A)
- AMACR (alpha-methylacyl-CoA racemase)
- SMC1A (structural maintenance of chromosomes 1A)
- GGA3 (golgi associated, gamma adaptin ear containing, ARF binding protein 3)
- TSLIG3C (tRNA splicing ligase complex subunit 3C)
- ADAT2 (adenosine deaminase tRNA specific 2)
- ETNK2 (ethanolamine kinase 2)
- NARS1 (asparaginyl-tRNA synthetase 1)
- DAAM1 (dishevelled associated activator of morphogenesis 1)
- TMEM248 (transmembrane protein 248)
- SERP1 (stress associated endoplasmic reticulum protein 1)
- RAB14 (RAB14, member RAS oncogene family)
- AIG1 (androgen induced 1)
